Experiment: THRB DOMNEG MOUSE GSE3067 CREEDSID GENE 2435 DOWN
Species: Mus musculus (genes given as human orthologs)
Database: ChEA3 benchmark signatures
Content: genes that go down after a single transcription factor is knocked out, knocked down or overexpressed (GEO study)

Genes (303):
ACAA2, ACAD11, ACADM, ACADS, ACAT1, ACTA1, ACTB, ACTC1, ACTN2, ADH1A, ADPRHL1, AIFM1, ALAS1, ALDH1A1, ALKBH7, AMD1, ANGPTL4, ANKRD23, APLP2, AQP1, ARF1, ARL6IP5, ASB8, ATP5F1B, ATP5PB,
ATP6V1F, B2M, BAG2, BCAM, BCKDHA, BDH1, BOD1, BRI3, BSG, CALM1, CASQ1, CASQ2, CAT, CCNG1, CD74, CDC123, CDC34, CDK2AP1, CDKN1A, CFL1, CHCHD10, CIAO1, CIDEA, CKMT2, CLDN5,
CLIC4, CLIC5, COP1, COQ10B, COQ2, COQ5, COX17, COX5A, COX6A2, COX7A2, CPT2, CREG1, CRYAB, CS, CTSB, CTSD, DAG1, DAPK1, DBI, DDIT4, DDX3Y, DGAT2, DHRS7C, DLAT, DNAJA4,
DRAP1, DSP, DUSP1, DYNC1LI1, DYNLL1, DYNLL2, ECHS1, EIF1B, EIF4A1, EIF4G1, EIF5A, ELL2, ELOB, ENDOG, EPAS1, ESAM, ETFA, ETFDH, ETHE1, FABP3, FASTK, FHL1, FHL2, FLNC, FLOT1,
FSD2, FTH1, GAA, GABARAPL1, GAPDH, GBP6, GHITM, GLUL, GNB2, GOT1, GPIHBP1, GSTO1, H2BC4, H3-3B, HACD1, HCCS, HERPUD1, HIBCH, HJV, HK2, HNRNPA2B1, HNRNPH1, HNRNPH3, HSBP1, HSD11B1,
HSP90AA1, HSP90AB1, HSP90B1, HSPA8, HSPB6, HSPB7, HSPB8, HSPD1, HSPH1, IMMT, ISCA1, ISCA2, IVD, JAGN1, JPT1, KLF2, KLF4, LAMB2, LRTM1, LTBP4, LYNX1, MAGED1, MAP7D1, MAPKAPK2, MB,
MBD1, MCEE, MCF2L, MCFD2, MDH1, ME1, MFN1, MGLL, MKNK2, MLF2, MLIP, MRPL12, MRPL18, MRPL20, MRPL24, MRPL4, MRPL40, MRPL45, MRPS18A, MRPS23, MSRB1, MTCH1, MTUS1, MYBPC3, MYH6,
MYL1, MYL2, MYL3, MYLK3, MYLK4, MYOT, MYPN, NDRG2, NDUFA5, NDUFB6, NDUFS2, NDUFS6, NEDD4, NEDD8, NOCT, NOS3, NQO1, NRAP, NUDT4, OPTN, OXCT1, P4HA1, P4HB, PDHA1, PDHX,
PDLIM5, PENK, PFKM, PGAM2, PGM5, PHB1, PKM, PLBD1, PLIN3, PLIN4, PLN, PMP22, PMPCA, PNPLA2, POMP, PPA2, PPIF, PRDX5, PRNP, PSAP, PSMD2, PSMD8, PTGDS, PTGR2, QDPR,
RAB28, RASL10B, RBP7, RFK, RHEB, RHOBTB1, RHOT2, RNF128, RPL13A, RPL3L, RPL8, RPS13, RPS27L, RSRP1, S100A10, SAR1A, SCAMP3, SCN4B, SCN5A, SEM1, SERINC3, SERPINE1, SGCB, SGCG, SGK1,
SGTA, SH3BGR, SLC25A13, SLC25A5, SLC2A4, SLC35F5, SNTA1, SORBS1, SOX18, SPOP, SPTAN1, SQSTM1, SRL, SRXN1, STRIP2, SUCLG1, SUCLG2, SULT1A1, SUN1, TAX1BP3, TECRL, TFB2M, TGOLN2, TLE5, TMCC3,
TMCO1, TMEM144, TMEM147, TMEM38A, TMEM50B, TMEM70, TMOD1, TNNI3, TNNT2, TNS1, TOMM40, TPT1, TRIM54, TSC22D1, TSC22D3, TSPAN3, TUBA8, TUBB2A, TXN2, TXNIP, UCP3, UQCRB, UQCRC1, VEGFB, WDR45B,
WNK1, YWHAE, ZNF106
